# PC12 Htt-Q74 Vs PC12 Htt-Q23 Upon 24 H Of Induction PMID28499347

Organism: Mus musculus
Source: Enrichr library HDSigDB Mouse 2021
Set type: gene signatures collected for Huntington's disease research
Resource: https://www.hdinhd.org/

Genes (17):
As3mt Ascl2 Atf7ip Cyb561d1 Filip1l Gprc5c Htra4 Ntsr2 Pde4dip Rhpn1 Serpinf1 Slit3 Stac Tekt2 Tex101 Tm4sf19 Tpsb2

Study: PMID:28499347
